# Mesoderm-Derived Pdgfra Emergence Aorta GSE114464 3

Organism: Mus musculus
Source: Enrichr library RNAseq Automatic GEO Signatures Mouse
Set type: genes differentially expressed between conditions of a GEO RNA-seq study

Up-regulated or higher (250):
Abat, Acot1, Adgra3, Ado, Akt2, Aldh2, Aldh7a1, Alg2, Ank3, Ankrd45, Arhgap35, Arnt2, Asphd2, Atat1, Atxn7l3b, B3gnt5, B4galnt4, B9d1, Basp1, Bbs4, Bcl9, Bex3, Bmpr1a, Bmpr1b, Cacfd1,
Cacnb3, Cacng7, Cand2, Cbr1, Ccdc136, Ccl27a, Ccnd2, Ccne1, Cdc42ep4, Cdh2, Cdk14, Cfap300, Chst10, Clip3, Clmn, Clmp, Cnih2, Cnksr2, Cntfr, Cplx2, Crabp2, Csrnp2, Ctxn1, Cux2, D430019H16Rik,
Daam2, Dact1, Dact3, Dclk1, Ddx25, Dixdc1, Dlg3, Dock7, Dvl2, Dzip1l, Efna2, Efs, Elovl4, Enpp2, Epb41l3, Ephb2, Ephb3, Evc, Flrt3, Fndc4, Foxo4, Foxp4, Fsd1, Fxyd6, Fzd2,
Fzd7, Gal3st3, Gal3st4, Gas1, Glrb, Gng7, Gpc1, Gpc2, Gpr161, Gpr173, Gpr45, Gprasp1, Gpsm1, Gpsm2, Gpt2, Grik5, Gstm5, Hdac3, Hdgfl3, Hmga2, Hnrnpr, Hunk, Ift46, Ift74, Ift81,
Igf2bp2, Iglon5, Igsf3, Irak1bp1, Itgb8, Jam3, Kcnmb4, Kctd15, Kif3a, Kif7, Kifap3, Klhl29, Klhl7, Ldhb, Lratd1, Lrfn3, Lrfn4, Lrig3, Lrp12, Lrp3, Lrrc4b, Lrrn1, Macroh2a2, Mapk8ip1, Mark1,
Mdk, Mex3a, Mex3b, Mfap4, Mgat3, Pfn2, Mpp2, Ncbp2, Ncs1, Neo1, Nkain1, Nkd1, Nnat, Notch3, Nphp1, Nr2f1, Nsg1, Nyap1, Oxct1, Pafah1b3, Pard3, Pard6g, Pdzrn3, Pex5, Pfkm,
Pgrmc1, Phlda1, Pik3r2, Pja1, Pknox2, Plekha5, Plppr3, Podxl2, Pspc1, Pth1r, Ptn, Ptprt, Pygo1, Rab23, Rab34, Rab36, Rasl10b, Raver2, Rbm4b, Rbmx, Rgma, Rhobtb3, Rhpn1, Rimklb, Rnd3,
Rnf182, Rnft2, Rragd, Rspo1, Rtl6, Runx1t1, S1pr2, Sall2, Samd14, Sbk1, Scube1, Scube3, Sdsl, Sema4g, Septin5, Serpine2, Sgpl1, Shd, Shisa4, Six4, Skida1, Slc22a17, Slc39a6, Slc6a8, Slitrk5,
Snap47, Sox12, Spring1, Src, Srl, Stau2, Stra6, Syngr3, Syt16, Tbx2, Tmeff1, Tmem151b, Tmem231, Tmsb15b2, Tom1, Tpbg, Tram1l1, Trim32, Tshz1, Tspan3, Tspyl5, Ttc3, Tvp23a, Tyro3, Ugdh,
Usp22, Vash2, Vcan, Vopp1, Wasf1, Wasf3, Wbp1, Wdr35, Wdr6, Wnk3, Xrcc5, Zbtb12, Zcchc3, Zdbf2, Zfhx4, Zfp13, Zfp266, Zfp316, Zfp334, Zfp503, Zfp60, Zfp618, Zfp629, Zfp703, Zfp768

Down-regulated or lower (250):
Fam43a, Rasgrp1, Gja5, Mmrn2, Tespa1, She, Gfi1, Syngr2, AU021092, Btnl9, Fam174b, Acap1, Ecscr, Prr5l, Pon2, Ptpre, Podxl, Bcl3, Cx3cl1, N4bp3, Zc3hav1, Cd36, Scarb1, Trgv5, Nlrp6, Notch4,
Gm525, Cd37, Rapgef5, Map4k2, Als2cl, Pecam1, Trgv4, Emcn, Manba, Gzmb, Gja4, Trgc2, Ica1, Cldn5, Sema7a, Napsa, Bex6, Cavin2, Egfl7, Rinl, Dusp2, Madcam1, Tmem204, Flt1, Tcirg1,
Nos2, Spns3, Cda, Oit3, Stat4, Entpd1, Sptlc2, Tm6sf1, Arrdc1, Tap1, Wipf3, Sh3tc1, Adgrl4, Trbc1, Rassf5, Tcf7, Scarf1, Fzd6, Man2b1, Klhl6, C130074G19Rik, Fxyd5, Cracr2b, Sell, Prcp,
Rasgrp3, Pstpip1, Ppm1f, Ptprcap, Tlr3, Nlrc3, Plekhg5, Col4a1, Nkg7, B3gnt3, Serpina3f, Myb, Dtx3l, Vamp5, Esm1, Il16, Dock6, Stard4, Parp10, Thsd1, S1pr1, S100a16, Kcnn4, Kank3, Lck,
Rab44, Il7r, Ucp2, B4galnt1, Fabp4, Tgtp1, Arhgap27, Trbj1-1, Tnfrsf8, Apobec3, Scart1, Selplg, Cma1, Cmtm6, Ltb, Clec1a, Prkch, Ifngr1, Efna1, Ptp4a3, Gng11, Pik3r6, Cd244a, Ca8, Snrk,
Aplnr, Ccl21a, Sox17, Khdc1a, Exoc3l, Apold1, Zfp69, Trgj1, Trbj1-4, Kit, Ptk2b, Serinc3, Fam169b, Hbb-bs, Pdgfb, Dll4, Neurl3, Epha2, Pglyrp2, Lmo2, Mcpt1, Pde8a, Acvrl1, Dok4, Arap3,
Cdh5, Prtn3, Cd93, Rab27a, Tie1, Gimap4, Ackr5, Akr1c13, Atp8b4, Ptprb, Lbp, Flt4, Dysf, Adgrg5, Tnfaip2, Nfkb1, Kdr, Klrb1b, Trbc2, Cyyr1, Adcy7, Sox18, Trgc4, Tap2, Esam,
Tjp1, Plau, Abi3, Nos3, Chst7, Gimap6, Stap2, Apln, Tinagl1, Psmb10, Parvg, Ctsg, Arhgef15, St8sia4, Ctsh, Dipk2b, Gimap8, Cmtm8, Cav1, Lgals9, Gvin3, Prkd2, Tmem88, Itgb4, Trbj1-3,
Arhgap18, Il2rg, Kcnab2, Ushbp1, Gzma, Sox7, Plxnd1, Ppp2r5a, Lrrc32, Bcl6b, Adgrf5, Epas1, Erap1, Enpp3, Mall, Trim25, Cd3g, Ly6e, Rag1, Spn, Psd4, Mpo, Klhl4, Rasip1, Robo4,
Ripor1, Cd3e, Gngt2, Tpst2, Clec12a, Pald1, Cd38, Septin1, Sypl1, Ccm2l, Trbj1-2, Gpihbp1, Itgb7, Icam1, Ripply3, Hhex, Prnd, Sipa1, Pcdh12, Il2ra, Npr1, Myzap, Arhgef28, Card10

Study: GSE114464
